Organism: Homo sapiens
Source: Enrichr library LINCS L1000 Chem Pert
Set type: genes differentially expressed after treatment with a drug or compound
Resource: https://clue.io/

Up-regulated or higher (18):
- APRT (adenine phosphoribosyltransferase)
- ARMH3 (armadillo like helical domain containing 3)
- ASAP3 (ArfGAP with SH3 domain, ankyrin repeat and PH domain 3)
- ATP6V0E1 (ATPase H+ transporting V0 subunit e1)
- CASP6 (caspase 6)
- CASQ1 (calsequestrin 1)
- CBX8 (chromobox 8)
- COPZ1 (coat protein complex I subunit zeta 1)
- CORIN (corin, serine peptidase)
- DLGAP2 (DLG associated protein 2)
- EPS8 (EGFR pathway substrate 8, signaling adaptor)
- ERG (ETS transcription factor ERG)
- HCG4B (HLA complex group 4B)
- HNRNPH2 (heterogeneous nuclear ribonucleoprotein H2)
- LYRM1 (LYR motif containing 1)
- MVB12B (multivesicular body subunit 12B)
- NPHP4 (nephrocystin 4)
- TP53 (tumor protein p53)

Down-regulated or lower (58):
ACSF2, ADAM22, ADAM5, AKTIP, ANKRD36BP2, AOX1, ASPN, ASS1, ATP9A, ATXN1, B4GALT4, BAD, CBLB, CD163, CD320, CDC14B, CDC40, CDH6, CELSR1, CES3, CETN3, CHPF2, CIAO3, CLDN11, CLSTN1,
CMC2, CRB1, DBH, DDX19A, DEGS1, DFFA, DOCK6, EGR4, ENPP1, EVL, FAM149B1, GAS2, GHITM, GNAS, GNPDA1, GPRASP3, HLA-DMA, IDH2, KCNMA1, L1CAM, LINC01565, LMF2, MAB21L1, NUMA1, PAK6,
PLOD3, RNF128, STAT5B, TICAM1, TMEM230, VPS28, ZDHHC6, ZNF329

Set: CPC014 PHH 24H-BRD-K50140147-10.0
